ARID1B
Homo sapiens, Harmonizome dataset LINCS L1000 CMAP CRISPR Knockout Consensus Signatures

AT rich interactive domain 1B (SWI1-like). This locus encodes an AT-rich DNA interacting domain-containing protein. The encoded protein is a component of the SWI/SNF chromatin remodeling complex and may play a role in cell-cycle activation. The protein encoded by this locus is similar to AT-rich interactive domain-containing protein 1A. These two proteins function as alternative, mutually exclusive ARID-subunits of the SWI/SNF complex. The associated complexes play opposing roles. Alternatively spliced transcript variants encoding different isoforms have been described. [provided by RefSeq, Feb 2012] (NCBI Entrez Gene Database, 57492)

Link: https://ncbi.nlm.nih.gov/gene/57492
Set type: gene perturbation
Association: gene-gene associations by differential expression of gene A following perturbation of gene B
Measurement: gene expression by L1000 assay

Increased expression (250):
IKZF1, PI3, MMP7, PIK3R3, ITGB1BP1, STEAP1, KRT17, SLPI, PAX8, COQ8A, AKR1B10, CD44, HSPA8, STAP2, SERPINB3, KRT14, LGALS13, GPX2, KRT16, GSAP, KRT6A, FABP7, A2M, CHI3L2, PRPF4,
S100A7, HOMER3, CAPG, ADAT1, UGCG, CCL15, SERPINB4, UGP2, CTSH, LTF, CIAO3, HLA-DQA1, SLC47A1, CXCL5, S100A2, RARRES1, KRT23, KRT6B, SPRR1B, SPRR1A, SORBS2, NDRG2, F12, MT1H, CYCS,
MT1HL1, SORD, KLK6, DEFB4A, SPR, CLEC11A, C3, CXCR4, SOD2, SLN, KRT5, GABRP, ATP6V1D, CCL20, QRSL1, SERPINA3, CEP15, HHEX, WFDC2, RRM2, SERPINF1, MPZL2, CD48, MDH1, UQCRC2,
MEF2C, BCL11A, MGP, S100P, SPRR2B, OPN3, SDHAF3, MT1E, GLTP, IL32, SPRR3, MT1X, PSMB8, PLPP2, BPIFA1, GAS2, DKK1, LCN2, RAD51C, CEP55, WDTC1, CD59, RPA3, TRMT2B, MYBPC1,
SERPINB5, GSTO1, ALDH3A1, LRIF1, LPAR6, TRIM29, BCL2L1, SAA4, APOC2, PSMB3, DNTT, TSPAN8, CASP8, ITGAE, MREG, DUT, CCN2, COCH, IKBKE, SLC6A14, MUC5AC, CSTA, GCNT3, CALML5, TRIM38,
CSRP3, LYZ, NRIP3, S100A9, FBL, KRT1, ISG20, MB, MTCL1, F3, ATP5PD, USP7, EMP3, MYO1C, GSTT1, BSPRY, TMX1, NT5E, TMEM45A, CHI3L1, PLIN3, ABHD6, CXCL8, NUSAP1, CHRNA9,
LYPD3, ZNF24, BATF3, YBX3, SPON2, PLEK2, SPTBN1, TRMT61B, SIX2, TPD52, HSD11B1, MT1F, SLC16A1, AHSG, ERI2, GSDME, RAB38, KLK10, YWHAQ, CARHSP1, DPH5, AGA, MCOLN1, TRAPPC3, WASHC4,
EIF5, HGD, MT1G, RHOB, CYP2B6, DLK1, RBMX, COPE, NUP85, APOA2, ADRA2A, TNFSF10, HOPX, RRAGD, LY6D, KLF2, ITPR1, H2AC25, TLR5, HS3ST1, SIGLEC15, MARCHF3, CXCL6, TCEAL1, ANKRD10,
PDZK1IP1, SPTLC1, BLNK, MRPL40, TAF7, APOE, CLN3, CYP2A6, PDIA6, TMPRSS11D, DEFB1, GPX3, HEXB, SPINK5, ORM1, GEMIN6, HSD17B7, PRR7, LIPG, BMAL2, CRCT1, DMAC2L, IL1R2, ABCB4, METTL9,
CD300A, KMO, MRPL58, SNCA, ITIH2, ZNF721, ADA, KIF20A, BBOX1, OXSM, PALMD, SLC39A14, FCGR2B, RGS20, SERPINA5, LY86, EMC3, EIF5A, SNX10, MOXD1, RMI1, EIF3K, CCT4, DIO2, OAZ1

Decreased expression (250):
GNAS, PFKFB3, LIMCH1, TLR4, ACOT9, MAMLD1, JMJD6, TFPI2, DLD, TIAM1, CLC, ZNF586, PLAT, LAMB1, CYFIP2, SLC38A1, SPP1, TSPAN13, MAF, TNFRSF10B, GREM1, MID1, OLFML3, EGFL6, BTG3,
INHBA, MN1, PRDX2, ADIRF, GATA2, AREG, AUTS2, WLS, WWC3, EGR3, NFKB2, NUAK1, DYNLL1, RHOBTB3, DDAH1, ANKRD11, STC2, MARCKS, GZMB, CCL4, DUSP2, EHD3, STUB1, DNAJC12, KLF10,
C2CD2, PLIN2, TNS3, AHR, NVL, PEG10, PRKAR2B, PLAAT3, PCOLCE, CXCL13, IER5, DEGS1, GNAI1, GNG11, REG3A, NXN, TRAF5, TLN1, PLCB1, ZNF423, TNIK, SLC7A5, SLC7A1, PDZD2, NFATC3,
SNAP25, REG1A, HBD, THBS1, SMAD7, GSE1, GOLIM4, SMARCA1, CPE, TNIP1, SPARC, CHGB, LEFTY1, CRISPLD2, TENM3, THSD7A, EIF5B, AOC1, ALDH6A1, SERPINB9, ERBB3, PPP3CA, DIP2C, PTGIS, DAB2,
COL9A3, TIMP3, TYROBP, WDR26, FKBP11, NPR3, ZNF331, EPB41L3, AGR2, RBPMS, ATP10A, CACNA2D2, LRIG1, CPA3, NEBL, ZBTB16, EHD1, SLC26A3, PTPRO, SCGB2A2, FNDC3B, EFNB2, CDH11, C1QB, ZBTB10,
ADGRL2, SMARCC2, TKTL1, EDNRA, CTSZ, PTPN13, CHD4, SSH1, NDNF, PHACTR2, XCL1, CREB1, MGLL, MDC1, WT1, SEMA5A, AMOTL2, PENK, SERPINB6, ENPP4, PER1, C5AR1, CSRP2, PDPK1, JCAD,
CDC42EP3, GSTM2, PDGFC, DST, CYTIP, FEZ1, QKI, IGSF3, ZNF281, ITK, LRBA, AGAP1, PXDC1, THEMIS2, ICAM1, SCG5, PALLD, CDKN1A, S100A10, CD96, SMURF1, TMEM164, NCOR2, DPYSL3, HMOX1,
DENND1B, TFF1, NACC2, RIPK2, WIPI1, FERMT2, SFTPA2, SCUBE2, CXADR, SERPINI1, ORMDL2, NOTCH1, DNAJC6, SAMSN1, CDKN1C, CSAD, NR4A2, MAGEA11, PAK6, PGAP6, MECOM, VCAN, WARS1, CCDC92, ELF4,
TOX, PTGER2, CACNA1D, NLRP2, IL1R1, SMC1A, RNF5, TAC1, TMPRSS4, MIR22HG, TNFRSF25, TRAF3, MXRA5, RAI2, ZCCHC24, COL16A1, TUBB6, SCNN1A, MAST2, GNAI2, BCOR, ZEB2, ABAT, LSS, VPS37C,
TMT1A, NDUFAF3, FHL1, SLC7A7, PLPPR1, NTM, PTP4A1, ZNF329, RUNX3, TMEFF1, PPP1R16B, GSTM3, ALDH3B1, MPDZ, PEX11A, PPP2R2B, SLC39A8, IFNG, PAN2, PDE10A, MAN1A1, CLIC5, MRC2, GABRA2, SMTN
